Organism: Homo sapiens
Source: Harmonizome dataset CMAP Signatures of Differentially Expressed Genes for Small Molecules
Set type: small molecule perturbation
Association: gene-small molecule associations by differential expression of gene following small molecule perturbation
Measurement: gene expression by microarray

Increased expression (96):
GSTP1, PVR, PTPN11, ELL2, PCDHB11, CA5B, LLGL1, KANK1, CEP295, FRY, PTGDS, JAK2, PCDHGC3, IHH, RECQL5, TEX14, RTEL1, PADI3, ADH7, CD79B, FCN2, CDC42, PGLYRP4, SAFB, FLRT2,
EXT1, CD6, PHTF2, CCL21, CD70, FAXDC2, HAB1, MYOF, MYOZ3, SCLY, SENP7, SPTBN5, CIB2, CFAP45, MEAK7, SH2D3A, DYNC1LI2, HEY1, SCNN1B, NPHP1, SLC7A1, RRN3P1, FOXG1, HDAC6, ANK1,
KREMEN2, PYY, NME5, PDE4B, GPM6A, FSTL1, CEACAM4, CDH8, CDH11, JAK3, ECE1, PLXNA2, H2BC14, PLPBP, HFE, MMP11, CHRNB3, ITGB5, ARSD, ADGRA2, LDLRAD4, MIR9-1HG, KMO, AVPR1A, DGKE,
SIRPB1, KLK3, CTRB2, RNF122, ANP32A, TYRO3, BAZ2A, CAMKK2, ARTN, KCNS1, NTM, IFFO1, KRT2, RAB6A, XYLB, TBC1D1, NPTX2, ME1, MINDY3, FRMD1, DDX3X

Decreased expression (99):
ADPRM, ADTRP, ALDH1A3, AP1S1, APOLD1, ARHGDIB, ARHGEF17, AXIN1, B9D2, BMP15, CAMK1D, CCDC134, CD82, CDKN2D, CGREF1, CLCN6, CRLF1, CRYBB2P1, CYP4B1, DAPP1, DNAL4, EFNA1, EGFL7, ELOA2, ELOVL4,
FAM131A, FAM204A, FBXO2, FLT4, GADD45G, GAMT, GLB1L, GNG7, GPATCH2L, GPR143, GTF2A1, H2AC16, H4C1, HERC5, HOXC8, HPX, IL1RAPL2, INKA2, IRF2BP1, KCTD17, KLC2, LARP6, LHX1, LIME1, MC1R,
MMRN2, MST1R, NDRG1, NXPE3, NYNRIN, OR2B6, PACS1, PDIA3, PITPNM1, PLA2G3, PRODH, RCBTB2, RGS20, RHBG, RIN2, RLN1, RND1, RNF208, RUNDC3B, SCARA3, SCGB2A2, SERGEF, SLC29A3, SLC31A2, SPEG,
STAG3L1, STBD1, SUZ12P1, TBKBP1, TCHH, TMC5, TMPRSS4, TSC22D4, TYRP1, USB1, USP20, VIPR1, WDR33, XDH, ZBTB48, ZNF134, ZNF16, ZNF304, ZNF34, ZNF428, ZNF701, ZNF747, ZNF750, ZSWIM1

Gene list: pentetic acid-3387
